Erdafitinib _HCT15
Homo sapiens, Harmonizome dataset Tahoe Therapeutics Tahoe 100M Perturbation Atlas

Erdafitinib perturbation in HCT15 cell line (Tahoe Therapeutics)

Set type: drug perturbation
Association: gene-drug perturbation associations by differential expression of gene following drug perturbation
Measurement: gene expression by RNA-seq

Increased expression (100):
- HSP90AA1 (heat shock protein 90 alpha family class A member 1)
- ENO1 (enolase 1)
- HSP90AB1 (heat shock protein 90 alpha family class B member 1)
- FAT1 (FAT atypical cadherin 1)
- LDHA (lactate dehydrogenase A)
- NDRG1 (N-myc downstream regulated 1)
- MYH9 (myosin heavy chain 9)
- EEF2 (eukaryotic translation elongation factor 2)
- KRT18 (keratin 18)
- HNRNPA1 (heterogeneous nuclear ribonucleoprotein A1)
- HSPA8 (heat shock protein family A (Hsp70) member 8)
- PLOD2 (procollagen-lysine,2-oxoglutarate 5-dioxygenase 2)
- EPCAM (epithelial cell adhesion molecule)
- HNRNPA2B1 (heterogeneous nuclear ribonucleoprotein A2/B1)
- EIF4G2 (eukaryotic translation initiation factor 4 gamma 2)
- TPM3 (tropomyosin 3)
- LOC112694756 (uncharaterized LOC112694756)
- SET (SET nuclear proto-oncogene)
- HSP90B1 (heat shock protein 90 beta family member 1)
- PRKDC (protein kinase, DNA-activated, catalytic subunit)
- EIF4G1 (eukaryotic translation initiation factor 4 gamma 1)
- PGK1 (phosphoglycerate kinase 1)
- SPTAN1 (spectrin alpha, non-erythrocytic 1)
- KTN1 (kinectin 1)
- KRT8 (keratin 8)
- MT2A (metallothionein 2A)
- EEF1A1 (eukaryotic translation elongation factor 1 alpha 1)
- YWHAZ (tyrosine 3-monooxygenase/tryptophan 5-monooxygenase activation protein zeta)
- SFTPA2 (surfactant protein A2)
- APLP2 (amyloid beta precursor like protein 2)
- DNAJC5 (DnaJ heat shock protein family (Hsp40) member C5)
- DYNC1H1 (dynein cytoplasmic 1 heavy chain 1)
- HNRNPU (heterogeneous nuclear ribonucleoprotein U)
- NQO1 (NAD(P)H quinone dehydrogenase 1)
- AKAP12 (A-kinase anchoring protein 12)
- TOP2A (DNA topoisomerase II alpha)
- SPTBN1 (spectrin beta, non-erythrocytic 1)
- SLC2A1 (solute carrier family 2 member 1)
- CANX (calnexin)
- CALR (calreticulin)
- ATP1B1 (ATPase Na+/K+ transporting subunit beta 1)
- ERRFI1 (ERBB receptor feedback inhibitor 1)
- HSPD1 (heat shock protein family D (Hsp60) member 1)
- DCBLD2 (discoidin, CUB and LCCL domain containing 2)
- INTS6 (integrator complex subunit 6)
- EZR (ezrin)
- KIF5B (kinesin family member 5B)
- XRCC5 (X-ray repair cross complementing 5)
- TENM3 (teneurin transmembrane protein 3)
- TPI1 (triosephosphate isomerase 1)
- MKI67 (marker of proliferation Ki-67)
- SMC1A (structural maintenance of chromosomes 1A)
- DST (dystonin)
- BZW1 (basic leucine zipper and W2 domains 1)
- P4HA1 (prolyl 4-hydroxylase subunit alpha 1)
- PDIA6 (protein disulfide isomerase family A member 6)
- SLC12A2 (solute carrier family 12 member 2)
- JUN (Jun proto-oncogene, AP-1 transcription factor subunit)
- IPO7 (importin 7)
- ARRDC3 (arrestin domain containing 3)
- RPL3 (ribosomal protein L3)
- CEMIP2 (cell migration inducing hyaluronidase 2)
- USP9X (ubiquitin specific peptidase 9 X-linked)
- RAB7A (RAB7A, member RAS oncogene family)
- CALM1 (calmodulin 1)
- TMED2 (transmembrane p24 trafficking protein 2)
- NAP1L1 (nucleosome assembly protein 1 like 1)
- CNN3 (calponin 3)
- SMC3 (structural maintenance of chromosomes 3)
- MLEC (malectin)
- NPM1 (nucleophosmin 1)
- SRRM2 (serine/arginine repetitive matrix 2)
- LRRC23 (leucine rich repeat containing 23)
- DDX5 (DEAD-box helicase 5)
- PPP1R15A (protein phosphatase 1 regulatory subunit 15A)
- RRM2 (ribonucleotide reductase regulatory subunit M2)
- EIF2AK2 (eukaryotic translation initiation factor 2 alpha kinase 2)
- RACK1 (receptor for activated C kinase 1)
- MCL1 (MCL1 apoptosis regulator, BCL2 family member)
- ANXA2 (annexin A2)
- SPCS2 (signal peptidase complex subunit 2)
- PHLDA1 (pleckstrin homology like domain family A member 1)
- PLEC (plectin)
- ATAD2 (ATPase family AAA domain containing 2)
- RPL17-C18orf32 (RPL17-C18orf32 readthrough)
- FLNB (filamin B)
- BTN3A3 (butyrophilin subfamily 3 member A3)
- FN1 (fibronectin 1)
- SVIL (supervillin)
- SMARCA5 (SNF2 related chromatin remodeling ATPase 5)
- SYNE2 (spectrin repeat containing nuclear envelope protein 2)
- SRSF3 (serine and arginine rich splicing factor 3)
- BAZ1B (bromodomain adjacent to zinc finger domain 1B)
- PDE4D (phosphodiesterase 4D)
- TOP2B (DNA topoisomerase II beta)
- SMC4 (structural maintenance of chromosomes 4)
- FTH1 (ferritin heavy chain 1)
- SF3B1 (splicing factor 3b subunit 1)
- SUPT6H (SPT6 homolog, histone chaperone and transcription elongation factor)
- PPFIBP1 (PPFIB scaffold protein 1)

Decreased expression (100):
GAPDH, TPT1, RPS6, PTMA, P4HB, DSCAM, SEC31A, GOLGA4, SETD5, ARF4, ASH1L, NF1, TBC1D22A, RPS24, PNISR, WSB1, RPLP2, AHNAK, CNOT2, RAD51B, COPB1, SCD, GLG1, FDPS, PLAUR,
LDLR, RPS15, TMTC2, PIK3C2A, HM13, ASNS, RPS13, TMSB10, PATJ, RPS10, PTK2, MON2, VMP1, AP3B1, DLG1, RPS29, ERC1, ANKHD1, CDK19, SOS1, ZCCHC7, PAN3, RPL19, BBX, TTC3,
KDM2A, WAC, RBPJ, RPL34, RABGEF1, PRELID2, RPL37A, PRKRIP1, CD2AP, POLR2A, SRP54, RPS23, ZFAND3, GFPT1, CCNI, RPL38, HSPA5, RBM39, COG6, WDR45B, TAF15, ANKRD12, MKLN1, ANKRD17, BIRC6,
ZNF638, TMEM41B, CTNND1, KDM4C, UBE2D3, RPL15, RPS19, AKAP9, CELF1, TNFRSF10B, ZNF207, NOP58, SEC24D, TRA2A, RPS14, TRPM7, MBD5, ANKRD11, TCF25, UBE2B, IMMP2L, SLC2A3, EP300, RPS25, RAB5A
